Influence Of Spt4 Deletion On Expression In Yeasts (Biological Repeat 2) GSE33497
Mus musculus, Enrichr library HDSigDB Mouse 2021

Study: GSE33497
Set type: gene signatures collected for Huntington's disease research
Resource: https://www.hdinhd.org/

Genes (404):
Abcb10, Abcc12, Abcc5, Abhd1, Abhd3, Abhd4, Abhd5, Acbd7, Acod1, Acot8, Actr8, Adck2, Agpat3, Akr1a1, Alad, Alg3, Ammecr1, Ammecr1l, Ap2s1, Aqp3, Arcn1, Arfgef1, Arfgef2, Asns, Atg2b,
Atg3, Atg9a, Atg9b, Atic, Atp2c1, Atp2c2, Atp6v0c, Atp6v1d, Bcat1, Bcat2, Bckdk, Blm, Btf3l4, Cdc25a, Chac1, Chac2, Chat, Chmp1b, Cilk1, Clpx, Cnbp, Cnot6, Cnot6l, Copb1, Copb2,
Coq4, Coq9, Coro1a, Coro1c, Coro2a, Coro6, Cox15, Cox19, Cox6a1, Cox6a2, Cpsf3, Cpt2, Crat, Crls1, Cry2, Csnk2a1, Csnk2a2, Ctdnep1, Cth, Dbi, Dcph1, Ddi1, Ddi2, Ddost, Ddx3x,
Ddx3y, Ddx46, Derl1, Dhrsx, Dld, Dmap1, Dnaja3, Drap1, Edf1, Eef1a2, Eftud2, Eif4a1, Elovl3, Elovl6, Emc1, Eno1b, Eno2, Ermp1, Esd, Exoc3, Exoc3l4, Faf1, Faf2, Fbp1, Fbp2,
Fdft1, Fech, Gale, Galt, Gapdhrt2, Gapdhs, Gck, Gdpd1, Gdpd3, Gna11, Gna12, Gna13, Gna14, Gna15, Gnai2, Gnal, Gnao1, Gnaq, Gorasp2, Got1, Got1l1, Got2, Gpatch11, Gpt, Gpt2,
Grhpr, Gsk3a, Gsk3b, Gtf2f2, Gys1, Gys2, H2bc1, H2bc12, H2bc14, H2bc15, H2bc18, H2bc21, H2bc6, H2bw2, Haao, Hacl1, Hagh, Haghl, Heatr5b, Hectd2, Hk1, Hmces, Hmgcs1, Hmgcs2, Hormad1,
Hormad2, Hsp90aa1, Hsp90ab1, Hspa1a, Hspa1b, Hspa1l, Hspa2, Hspa8, Hspa9, Hspe1-rs1, Idh3a, Ido1, Ido2, Ing3, Ing4, Ing5, Kdsr, Lclat1, Lcmt1, Lcp1, Leo1, Lias, Lpgat1, Lpin3, Lss,
Luc7l, Luc7l2, Maea, Man2c1, Mat1a, Mat2a, Med31, Metap2, Mettl3, Minpp1, Mob1a, Mob1b, Mpc1, Mrps9, Mrs2, Msh2, Msh6, Myh1, Myh10, Myh11, Myh13, Myh14, Myh15, Myh2, Myh3,
Myh4, Myh6, Myh7, Myh7b, Myh8, Myh9, Myo1e, Myo1f, Naca, Nae1, Ndc80, Nfya, Nmt1, Nmt2, Npc1, Npc1l1, Nudt5, Nup155, Nus1, Nxf1, Nxf3, Nxf7, Orc2, Otud6a, Otud6b,
Patl1, Patl2, Pcsk9, Pdpk1, Pemt, Pex2, Pex3, Pex5, Pex5l, Pfkfb1, Pfkfb2, Pfkfb3, Pfkfb4, Pgk1, Pgk2, Pgls, Pgm3, Phgdh, Pigc, Pip4k2c, Pip5k1a, Pisd, Pklr, Pkm, Pls1,
Pls3, Pm20d1, Pold1, Por, Ppib, Ppic, Ppid, Ppme1, Ppp6r3, Prc1, Prelid3a, Prelid3b, Prkar1b, Prkar2a, Prkar2b, Psmb4, Psmd9, Ptpa, Ptrh1, Pudp, Qprt, Rad23a, Rad23b, Rad51, Rad54l,
Rbx1, Rdh12, Rfc3, Rpl19, Rpl3, Rpl3l, Rpl4, Rplp2-ps1, Rps26, Rps28, Rrm1, Samm50, Scfd1, Sdha, Sdhaf2, Sdhaf3, Sdhc, Sds, Sdsl, Sec23a, Sec23b, Sec24c, Sec24d, Sec61g, Sf1,
Sf3b4, Sgk2, Sgpp1, Sgpp2, Sil1, Slc16a10, Slc16a11, Slc16a12, Slc16a13, Slc16a2, Slc16a3, Slc16a5, Slc16a6, Slc16a7, Slc25a16, Slc25a28, Slc25a37, Slc26a11, Slc2a13, Slc2a3, Slc35g1, Slc36a1, Slc3a1, Slc43a1, Slc43a3,
Slc47a1, Slc5a5, Slc66a1, Smarca1, Smarca5, Smc2, Snw1, Sord, Sptlc1, Sqle, Srp68, Srp72, Srr, Srxn1, Stk38, Stk38l, Strn4, Stx12, Stx18, Stx7, Stxbp1, Stxbp2, Stxbp3, Taf12, Tamm41,
Tango2, Tcea1, Tcea2, Tcea3, Tcp11, Tcp11l1, Tcp11l2, Tcp11x2, Thumpd1, Tma7, Tmed1, Tmed10, Tmed5, Tmed7, Tmf1, Tnpo1, Tnpo2, Tomm40, Tomm40l, Tpt1, Trappc10, Trappc4, Trip13, Ttc39a, Ttc39c,
Tufm, Uba2, Ube2d1, Ube2i, Ung, Uqcr10, Uqcrb, Uqcrfs1, Usp12, Usp14, Usp46, Vamp7, Vbp1, Vdac1, Vdac2, Vdac3, Vps13a, Vps13c, Vps45, Wdr45b, Wipi1, Xrn1, Xrn2, Yipf6, Yme1l1,
Ythdf2, Zcchc13, Zfand1, Zmpste24
